Gene list: CPC006 SW948 6H-amiodarone hydrochloride-10.0
Species: Homo sapiens
Database: Enrichr library LINCS L1000 Chem Pert
Set type: genes differentially expressed after treatment with a drug or compound
Resource: https://clue.io/

Up-regulated or higher (35):
- COL4A3 (collagen type IV alpha 3 chain)
- SHTN1 (shootin 1)
- OGT (O-linked N-acetylglucosamine (GlcNAc) transferase)
- IGHM (immunoglobulin heavy constant mu)
- PRKX (protein kinase cAMP-dependent X-linked catalytic subunit)
- CMAS (cytidine monophosphate N-acetylneuraminic acid synthetase)
- CXCR5 (C-X-C motif chemokine receptor 5)
- CRYGB (crystallin gamma B)
- USP7 (ubiquitin specific peptidase 7)
- NCR3 (natural cytotoxicity triggering receptor 3)
- DICER1 (dicer 1, ribonuclease III)
- DNAI2 (dynein axonemal intermediate chain 2)
- ANGEL2 (angel homolog 2)
- NPRL3 (NPR3 like, GATOR1 complex subunit)
- FOXM1 (forkhead box M1)
- HTR5A (5-hydroxytryptamine receptor 5A)
- TM4SF1 (transmembrane 4 L six family member 1)
- IMPDH1 (inosine monophosphate dehydrogenase 1)
- ATP6V1A (ATPase H+ transporting V1 subunit A)
- MELK (maternal embryonic leucine zipper kinase)
- DPYSL4 (dihydropyrimidinase like 4)
- ADARB1 (adenosine deaminase RNA specific B1)
- NBR1 (NBR1 autophagy cargo receptor)
- GMNN (geminin DNA replication inhibitor)
- MAP2K2 (mitogen-activated protein kinase kinase 2)
- DYNC1LI2 (dynein cytoplasmic 1 light intermediate chain 2)
- MEIS3P1 (Meis homeobox 3 pseudogene 1)
- MTMR7 (myotubularin related protein 7)
- HMOX1 (heme oxygenase 1)
- CCP110 (centriolar coiled-coil protein 110)
- DNAJB2 (DnaJ heat shock protein family (Hsp40) member B2)
- BNIP3 (BCL2 interacting protein 3)
- CUL9 (cullin 9)
- SLC25A4 (solute carrier family 25 member 4)
- PIGF (phosphatidylinositol glycan anchor biosynthesis class F)

Down-regulated or lower (27):
- CCR3 (C-C motif chemokine receptor 3)
- BAD (BCL2 associated agonist of cell death)
- GNPDA1 (glucosamine-6-phosphate deaminase 1)
- BCL7A (BAF chromatin remodeling complex subunit BCL7A)
- ZNF79 (zinc finger protein 79)
- ADCY2 (adenylate cyclase 2)
- CD55 (CD55 molecule (Cromer blood group))
- ERVMER34-1 (endogenous retrovirus group MER34 member 1, envelope)
- ETV5 (ETS variant transcription factor 5)
- ETF1 (eukaryotic translation termination factor 1)
- ENPP1 (ectonucleotide pyrophosphatase/phosphodiesterase 1)
- RETREG2 (reticulophagy regulator family member 2)
- CASP6 (caspase 6)
- ODR4 (odr-4 GPCR localization factor homolog)
- ZNHIT3 (zinc finger HIT-type containing 3)
- TMEM230 (transmembrane protein 230)
- GABRR2 (gamma-aminobutyric acid type A receptor subunit rho2)
- CEBPE (CCAAT enhancer binding protein epsilon)
- GNRHR (gonadotropin releasing hormone receptor)
- AOX1 (aldehyde oxidase 1)
- C5 (complement C5)
- SEC22B (SEC22 homolog B, vesicle trafficking protein)
- CIB2 (calcium and integrin binding family member 2)
- ZNF787 (zinc finger protein 787)
- HESX1 (HESX homeobox 1)
- CCR9 (C-C motif chemokine receptor 9)
- CDC14B (cell division cycle 14B)
